LJP007 HT29 24H-dasatinib-0.12
Homo sapiens, Enrichr library LINCS L1000 Chem Pert

Set type: genes differentially expressed after treatment with a drug or compound
Resource: https://clue.io/

Up-regulated or higher (57):
- RARRES1 (retinoic acid receptor responder 1)
- IGKV1-5 (immunoglobulin kappa variable 1-5)
- LTF (lactotransferrin)
- LGMN (legumain)
- SPTSSA (serine palmitoyltransferase small subunit A)
- CRELD2 (CRELD disulfide isomerase 2)
- IFI27 (interferon alpha inducible protein 27)
- TOX3 (TOX high mobility group box family member 3)
- MARCKSL1 (MARCKS like 1)
- CDH3 (cadherin 3)
- RAP2A (RAP2A, member of RAS oncogene family)
- ANGPT1 (angiopoietin 1)
- BASP1 (brain abundant membrane attached signal protein 1)
- HERC6 (HECT and RLD domain containing E3 ubiquitin protein ligase family member 6)
- GATA3 (GATA binding protein 3)
- RNASE6 (ribonuclease A family member 6)
- PPP1R3C (protein phosphatase 1 regulatory subunit 3C)
- OAS1 (2'-5'-oligoadenylate synthetase 1)
- CRISP3 (cysteine rich secretory protein 3)
- IFI44L (interferon induced protein 44 like)
- VAV3 (vav guanine nucleotide exchange factor 3)
- ELF5 (E74 like ETS transcription factor 5)
- QPRT (quinolinate phosphoribosyltransferase)
- BEX4 (brain expressed X-linked 4)
- BEX1 (brain expressed X-linked 1)
- PACSIN3 (protein kinase C and casein kinase substrate in neurons 3)
- DDX17 (DEAD-box helicase 17)
- HES1 (hes family bHLH transcription factor 1)
- ISG15 (ISG15 ubiquitin like modifier)
- FEZ1 (fasciculation and elongation protein zeta 1)
- C4BPA (complement component 4 binding protein alpha)
- MFAP5 (microfibril associated protein 5)
- TCN1 (transcobalamin 1)
- PHACTR2 (phosphatase and actin regulator 2)
- CELF2 (CUGBP Elav-like family member 2)
- AMIGO2 (adhesion molecule with Ig like domain 2)
- GNG11 (G protein subunit gamma 11)
- MTSS1 (MTSS I-BAR domain containing 1)
- SYNE2 (spectrin repeat containing nuclear envelope protein 2)
- FOXO4 (forkhead box O4)
- FOS (Fos proto-oncogene, AP-1 transcription factor subunit)
- RAB4A (RAB4A, member RAS oncogene family)
- RAB31 (RAB31, member RAS oncogene family)
- SH3BGRL (SH3 domain binding glutamate rich protein like)
- A2M (alpha-2-macroglobulin)
- SOX4 (SRY-box transcription factor 4)
- HNMT (histamine N-methyltransferase)
- TBC1D4 (TBC1 domain family member 4)
- LGR5 (leucine rich repeat containing G protein-coupled receptor 5)
- CAMK2N1 (calcium/calmodulin dependent protein kinase II inhibitor 1)
- PLAC8 (placenta associated 8)
- ERBB3 (erb-b2 receptor tyrosine kinase 3)
- SRC (SRC proto-oncogene, non-receptor tyrosine kinase)
- ENAH (ENAH actin regulator)
- SELENBP1 (selenium binding protein 1)
- LMOD1 (leiomodin 1)
- RGS1 (regulator of G protein signaling 1)

Down-regulated or lower (31):
FOSL1 MECOM RGCC LOXL2 BPHL FPGS COL1A1 CHST15 PENK ASNS CDC42 USP1 TM4SF1 F2RL1 ODC1 HSPD1 CD34 CA2 AREG ANXA3 CKLF MET HBB EGR1 SERPINA1
COL5A2 TGFB1 PAICS NPTX2 SCML1 LOC100499177
